Gene list: CLIC4 knockdown 96h MCF7
Species: Homo sapiens
Database: Enrichr library L1000 Kinase and GPCR Perturbations
Set type: genes differentially expressed after knockdown, knockout, mutation or overexpression of the named gene
Resource: https://clue.io/

Up-regulated or higher (300):
TRIM46, ZNF550, NSUN7, GRM5, CHRNB3, RNF17, CCDC144A, CABP1, GDF11, RND1, ZBTB7A, GRTP1, KRT19P2, CNKSR2, RBMXL2, SPINT3, DRD3, IFT27, SNAP25, LOC100287387, PRKN, RIMS2, ATP2B3, CRYGD, SCN4A,
GABRG3, ADAM5, TRIM62, OR7C2, HNRNPA3P1, PAOX, GP5, TRPM1, MYEF2, TEX15, PCNX2, ADAMTS20, ZNF500, SMIM2, ZKSCAN5, LMF1, BMP10, PURG, SLC38A12, RPS15, LINC00837, RPS2P45, NACA4P, DRD4, FBXW10B,
PPARA, AFF3, CBLL1, MEF2D, NIN, GRM7, SCNN1D, MASP1, MS4A2, KDM4D, TBC1D10B, SPIN2A, NPVF, PPEF2, BTD, ZBTB3, FSHR, IQCB1, NTN3, ZNF391, PPIA, TMEM121, KCNC2, KRTAP4-7, MMP27,
SPATA31F2P, MYO3A, KLRA1P, NPHP1, GPLD1, TEX41, STEEP1, RIPK1, CPLX2, SLC8A2, ADAM22, CFAP43, GPX5, ING1, DNASE1L2, RBMY2FP, PPP4R4, KRT35, CCL27, APAF1, FAM193A, SAP30L, ADAM2, MKS1, LINC02249,
NUDT7, GUCY2F, GPR25, OR12D2, GABRR1, VHL, TRIM3, SYN3, NPY2R, ATP11B, C5AR2, PPFIA3, KIR2DS3, GPR63, HPS4, OR2J2, KCNK7, MYCT1, B3GALT1, MLNR, LOC100130741, ATXN2L, STAMBPL1, FCGR1A, GOLGA6A,
RRH, MCF2L2, LATS1, FAM234B, PTTG2, TAS2R8, COA1, GPR85, CSN1S1, SLC49A3, CYLC1, MIA2, ASB4, MYT1L, ABCB11, BSN, ARHGAP33, MAP3K9, HUNK, CHRD, DYRK1B, RBM34, CD207, RPL9, HTT,
AFDN, TAAR3P, OTOR, TRPC5, ZNF154, KNL1, H2AC15, TRPC6, MECP2, SIRT1, ADCY10, MCM3AP, GARNL3, ZNF235, MAGEB3, CCDC9, SPTBN4, RUNDC3A, HTR7P1, CT62, DIAPH3, UNC93A, UBE2D1, CYLC2, PAPOLB,
GPR32, EPHA3, KRT38, B3GALT5, KIAA0408, PGK2, CCDC82, ZNF460, RARB, TAF4, PDC, EEF1A2, ZNF134, PTH, SLC30A4, RPL10, POU2F3, GLI1, H4C7, CERNA1, RPS24, RWDD2A, IFNA2, FSTL4, SLC9A5,
ZSCAN32, JMJD6, ANGEL2, LILRA5, C3orf36, TAS2R9, HMGN5, USP2, CDK13, PTPN21, ANKMY1, ZNF613, TP53AIP1, MAGEB4, ZNF324, CDH20, OR2W1, ETV3, ATP2B2, RMND5B, OR2F2, KCNC4, GID4, ARR3, WAPL,
ALOXE3, HMCES, GRPR, ZNF576, NOX3, TEF, COL19A1, RXRB, MBOAT7, PRDM10, KIF24, UBQLN3, TTC22, AKIRIN2-AS1, DIAPH2-AS1, SBF1, C14ORF56, AMOT, PIWIL1, MASP2, KRT32, DMC1, GAK, GPR135, ENTPD2,
PRPS1L1, CFAP68, MROH9, RPL7, SP1, DGCR5, PLSCR2, DTX3, POU6F1, TEX14, XCR1, DGKE, CT55, MSH4, KRT37, IKZF4, ELK4, KCNV1, ZNF614, NCR1, GLRA1, OR2B2, IDUA, SPSB3, ZNF749,
BLTP1, ZNF813, MMP25, OR2J3, KIAA1661, ASIC3, PAPOLG, TRMO, MTMR12, ST20, CCDC57, HRH4, KPLCE, ZNF710, GRIK4, CTAGE1, ZNF574, SLITRK2, SCAPER, NAV3, GRIN2B, CIC, ATP8B3, PREX2, KCNA2

Down-regulated or lower (300):
CROCCP3, RPIA, PSMF1, LOC100131532, ADARB2, DTNB, FGF23, PCDHA5, LCT, MRPL12, OSM, GPR4, PIK3R5, LOC100294145, MTMR2, ILF3, SCAND2P, HROB, MTNR1B, ABCD4, COLEC10, EPCIP, H3C8, GRAP2, PCDHA3,
DOHH, TRMT1, NR2E3, SLC66A3, CEP250, PDE12, TJAP1, TLX1, POLR1C, LINC01711, C22orf46P, DAO, KMT2D, SH3PXD2A, DNPH1, CMTR1, SLC4A5, PLEKHG3, DVL2, TNPO2, ZNF133, G3BP1, KCNJ14, ACTB, SUGP1,
TMED1, OVOL2, ANXA2P3, GRK1, DENND2D, NEUROD4, GABRR2, POU3F4, PRAMEF12, HES2, LOC79999, NRL, MAP2K7, DOCK6, HIVEP3, CACNG2, OR3A2, IQSEC3, RAPGEF3, TAS2R3, KARS1, RPN2, COX10, CDC5L, KIRREL1,
PSMB2, ARMH3, SEMA3B, SNRPD1, PPP1R8, MYRF, SSTR1, B4GALT7, MUL1, PSMD2, CA5A, PITX3, TEX10, GADD45GIP1, ARPP19, RAB14, LMX1B, DOC2B, PRRG3, MYO9B, SS18, KCNH4, GUCA1B, AGBL5, WNT2B,
FRMPD1, NEU3, SUGP2, WT1-AS, FFAR3, SLC6A7, CHRNA6, KCNE2, SIVA1, NDUFB7, GTPBP8, CNTN2, IL25, TREML2, GPR68, SDHB, MIR622, YME1L1, SYK, SUPT20H, TK2, FAM76A, RANBP3, KRT8P12, JPT2,
CRHR2, FRMD1, NF2, MRPS18A, KRT8, CLASP1, GMPPA, PRORP, ZNF839, DCAF4, FGF6, NECTIN1, GPR37L1, KSR1, PFKFB2, RHO, TEX261, OR10H2, DYRK1A, RYK, GPR45, DKFZP434A062, PRKDC, TEX13A, TMPRSS5,
SMAD9, ARHGAP1, TPSD1, DESI2, PAK4, NPHS1, ST7L, ELP6, MROH7, PBRM1, PTPN1, CMKLR1, SAFB, EPB41L5, MMACHC, SLC1A4, ZNRF4, FRS3, INHBA, ELK1, AARS1, ADAMTSL4, CFAP46, ALPI, MAG,
NUP85, TRIO, MRPL19, OBP2A, COPB2, DOP1B, KIR3DX1, AMHR2, EBNA1BP2, LRRC36, C10orf95, PIPOX, CPA2, ANAPC1, ZNF44, FAM204A, F2RL2, DNAJC16, NR2C2, PKNOX1, SLC35F6, POLDIP2, SSTR4, RAPGEF1, PAX1,
ARHGEF15, CACNA1S, SZRD1, LOXL3, LOC100093698, PSMD14, SIGLEC9, NBR2, STAU1, ATXN7L1, NFE2L2, SUPT16H, TTLL5, STX17, TMF1, A4GNT, ALLC, APBB2, GET3, CLOCK, S100A13, MAU2, EIF4E, ZNF589, CCDC177,
IBTK, HNRNPR, MGAT5, ABO, TBCD, CDKL1, FSCN2, CELA2B, FMO6P, ASIC4, TRBV10-2, SPTLC3, PRKAA2, CASR, H3C3, ANGPT4, OSBPL7, LPAL2, CHTOP, SAMD14, PNMA3, FGF22, TLX3, RPGRIP1, CSE1L,
NOL8, CLEC1B, GPR75, FOXP3, CDKL5, POTEKP, COPE, KXD1, MAP4K5, DRP2, HACL2, EMILIN2, CEBPB, NUP188, CYP2U1, CHRM4, GLRX3, STMN4, WDR83OS, CRYBB3, ERC2-IT1, AAR2, OPRD1, ZNF335, NTF3,
TNFRSF4, HDAC2, TEX13B, NT5DC3, HIF1AN, FAIM2, CPS1-IT1, F2RL3, RBPJL, ILRUN, NUP214, MED4, HADHA, KRT83, YIPF2, ZC3H7B, RUNX1, CNGB1, CTIF, PPIL2, CGREF1, EIF5, COLGALT1, C2CD5, PSG11
